# BRD-A19500257_geldanamycin_HME1_24_h_0.04_um

Organism: Homo sapiens
Source: Harmonizome dataset LINCS L1000 CMAP Signatures of Differentially Expressed Genes for Small Molecules
Set type: small molecule perturbation
Association: gene-small molecule associations by differential expression of gene following small molecule perturbation
Measurement: gene expression by L1000 assay

Increased expression (146):
GABARAPL1, RELN, RPL28, WBP2, OSBPL9, CBLB, QPRT, COL2A1, TAGLN, TPP1, MEIS1, FOXO4, GPRC5B, RPL31, YPEL5, MAN2B1, TPM2, PBXIP1, STK38, KDM5B, PDE10A, COL3A1, TPM1, QARS, GOLGB1,
LMOD1, SELENOP, PLXNB2, SULT1A1, SH3BGRL, ZNF91, ITGA8, ITM2C, CRYAB, OXTR, MXI1, CALCOCO1, ZMIZ1, FAXDC2, RASSF2, IGBP1, UCP2, H2BC21, SOD2, DDR1, CLU, ZHX2, HSPB1, GOLPH3L, PBX1,
FTH1, ARID5B, MYL9, KIZ, C1S, LTBP1, HSD17B11, FXR1, DENND4C, ACTG2, TLE4, MINK1, CNN1, XIST, ACKR3, ASCL1, SPON2, HSPA6, CD58, FBLN1, MATN2, GPNMB, TNFSF10, WDTC1, HECA,
RCN1, PDLIM1, RIOK3, HSPA2, PNRC1, TUFT1, IGF1R, MEIS2, ADAMTS5, RPL14, RETREG2, PROM1, DVL3, PRUNE2, ACTA2, TOX, EFHD1, LBH, EIF4B, EIF3F, CCDC28A, ALCAM, ZMAT3, FNBP1, MYLK,
DNAJB2, SNHG32, PIK3R3, N4BP2L1, PTPN6, CADM1, ABHD4, MN1, PDCD4, PSAP, IDH2, BAZ2B, TTC28, HOXA5, GLUL, KLHL24, RNASET2, PLCB4, PRSS12, H1-2, DENND2B, HSPB8, GRN, LITAF, DAPK1,
ZSCAN18, HSPA4L, P4HTM, VAT1, 1060P11.3, IGFBP3, HMOX1, GCC2, BRD8, NUPR1, CCNG1, HSPA8, OS9, VNN1, ST6GALNAC2, PKIG, CLIP3, PTN, HLA-DQA1, SNCAIP, PCBD1

Decreased expression (121):
AKAP12, ALDH1A3, AREG, ARHGAP29, ARPC5L, ASPH, CBFB, CCDC86, CCL19, CCND1, CD36, CDC25A, CDC45, COMP, CXCL8, CXCL9, DDX3Y, DKK1, DUSP4, DUSP5, DUSP6, EBP, EEF1E1, EGR2, EGR3,
EIF4EBP1, EIF5A, ELK3, EMG1, EMP1, ENO1, EREG, ETV1, EXOSC2, F3, FABP5, FEN1, FKBP11, FOSL1, G0S2, GAL, GGCT, GINS2, HBEGF, HMGA2, HNRNPAB, HOPX, ICMT, IER3, INHBA,
ITGB5, JUN, LPL, LTF, MALL, MAP4K4, MCM4, MCM5, MET, MMD, MMP1, MMP9, MPZL2, MRPL15, MYC, NELL2, NME1, NRP1, NT5E, NXT1, PCSK1, PDE4B, PHLDA1, PHLDA2, PLAU,
PLAUR, PLK1, PNP, POLE2, POLR3K, PPARG, PTGS2, PTPN12, PTX3, PUS7, RANBP1, RPS4Y1, RRS1, RUVBL1, RXYLT1, SCD, SCML1, SDF2L1, SERPINE2, SLC20A1, SNAI2, SPRY2, SPRY4, SRM, SRPX,
STC1, STEAP1, STX1A, SYNCRIP, TFAP2B, TFF1, TFPI2, TGFBR2, TIMM8B, TIPARP, TIPIN, TM4SF1, TNC, TNFAIP6, TNFRSF12A, TRAPPC4, TUBA4A, TUBB6, UAP1, UPP1, ZWINT
